Organism: Homo sapiens
Source: Enrichr library Diabetes Perturbations GEO 2022
Set type: genes differentially expressed in disease samples or models against controls
Resource: https://appyters.maayanlab.cloud/#/Gene_Expression_T2D_Signatures

Up-regulated or higher (224):
ABCA6, ABHD15, ACOT1, ACOT2, ACOT6, ACSL3, ADCY9, ADGRL1, ADRB2, AGAP1, ANGPTL2, ANGPTL4, ANKLE1, ANLN, ARAP3, ARHGAP18, ARHGAP19, ARHGAP33, ARHGEF39, ARL11, ARRB1, ASPM, ATAD2, ATRIP, AURKB,
BCL7A, BMF, BRSK1, BUB1B, CAMSAP3, CBFA2T3, CBX6, CCDC142, CCNA2, CCNF, CCR10, CCSAP, CD101, CD300LB, CDC20, CDC25B, CDC42EP3, CDC6, CDCA2, CDCA7, CDCA7L, CDK18, CEBPA, CENPF, CERK,
CHEK1, CHST3, CKAP2, CLSPN, CNNM2, CNR2, CRACR2B, CSPG4, CX3CR1, CXCR4, DAGLA, DBP, DCHS1, DENND2C, DEPDC1B, DEPDC7, DNMT1, DTL, DUSP6, DYRK3, E2F2, E2F7, EEF2K, EFR3B, EGR3,
ENGASE, EPB41, EPN2, ESCO2, ESPL1, EXO1, FAM13A, FASN, FBXO31, FBXW10, FGD3, FLNC, FRAT1, GALNT9, GCNT1, GDPD5, GEMIN4, GPR155, GPR162, GTF2I, HHEX, HIRIP3, IER5L, ITGB3, JAG2,
KCNE3, KIF11, KIF18B, KIF20A, KIF23, KIFC2, KLHL23, LHFPL2, LMTK1, LONRF3, LPAR5, LPIN1, LRFN4, LRIG1, MAP2K6, MAP3K9, MCM2, MEF2C, METRNL, MEX3B, MPHOSPH9, MROH6, MSH2, MTSS1, NAALADL1,
NANOS1, NAV2, NBEAL2, NCAPD2, NECTIN1, NEK2, NEURL1B, NHLRC1, NPAS2, NPAS4, NPHP4, PALD1, PANK1, PASK, PCYT1B, PDF, PDXK, PELI2, PIF1, PLAU, PLEKHG3, PLXDC1, POLE2, POLR3G, PPFIA4,
PRC1, PRKAG2, PXYLP1, RAD9B, RASGRP3, RBM44, RECQL4, RIN1, RNF144B, RNF150, RRAGB, RRM2, RRP1B, RTKN, RTN4RL1, RUNX2, SAPCD2, SBK1, SESN1, SGSH, SKA1, SLC26A11, SLC29A2, SLC35G1, SLC37A2,
SLC40A1, SLC43A2, SLCO2B1, SMAD3, SMPD3, SNX29, SORBS3, SOX4, SPAG5, SPRY3, SPSB4, SQLE, SRL, ST6GAL1, STARD4, STARD9, SUSD3, TACC2, TBC1D31, TCF19, TCP11L2, TFAP4, TFDP2, THSD1, TLR5,
TMEM144, TMEM150B, TMEM37, TMEM86A, TNS1, TNS2, TOP2A, TPCN1, TRIM47, TTC28, TTC39A, UHRF1, UNG, VASH2, VIPR1, WDR90, WWP1, XKR5, XYLT1, YPEL3, ZAN, ZBTB16, ZDHHC14, ZFYVE28

Gene list: GSE124774 LPS+IFNy Wt Mm BMDMs-Macrophages
Study: GSE124774
